Organism: Mus musculus (genes given as human orthologs)
Source: ChEA3 benchmark signatures
Content: genes that go down after a single transcription factor is knocked out, knocked down or overexpressed (GEO study)

Genes (276):
ABCC4, ACSL4, ACTN4, AHCY, AHSA1, AIMP1, AJUBA, AKAP12, AKR1A1, ANP32B, AP1M2, APEX1, APOE, APRT, ARPC3, ATF1, ATOX1, ATP5MC1, ATP6V0C, ATP6V0D1, ATP6V1C1, ATP6V1D, ATP6V1F, BAX, BCAT2,
BCCIP, BEND3, BPTF, BST2, C1QBP, CACYBP, CBR3, CBX3, CCNB1IP1, CCNE1, CCNG1, CCT3, CDC34, CDCA5, CDH1, CFL1, CHCHD10, CHCHD2, CHCHD4, CKAP2, CLDN6, CLDN7, CLK1, CLPP, COX7A2,
CSRNP1, CSTB, CTBP2, CYB5A, DBF4, DCAF4, DCTPP1, DDT, DDX39A, DDX39B, DEPDC7, DHX16, DMAC1, DNAJC7, DNMT3L, DPPA2, DPPA4, DPY30, DSTN, DTYMK, EIF1, EIF4A1, EIF5A, ELL2, ELOB,
ENAH, ENOPH1, EPCAM, ERAS, ERH, ESRP1, FABP3, FAM25C, FGF5, FNIP2, FNTA, G3BP2, GCLM, GCSH, GET3, GID8, GJA1, GLDC, GLO1, GNL3, GPX4, GRN, GSTA4, GSTP1, GSTT2,
HINT1, HNRNPA1, HNRNPA2B1, HNRNPF, HSP90AA1, HSPA4, HSPA8, HSPB1, HSPD1, HSPE1, IFI30, IFITM3, IGFBP2, IRF1, ISYNA1, JADE3, JARID2, KCNK1, KCTD3, KLF2, KLHDC3, KRAS, L1TD1, LAMP1, LDHB,
LGALS1, LGALS3, LYPLA1, MAPKAPK3, MAT2A, MCF2, MCL1, MCM3AP, MID1IP1, MKRN1, MORC1, MPHOSPH8, MREG, MRPL12, MRPL45, MRPS18B, MRPS24, MSH6, MT1A, MT2A, MTCL1, MTHFD1, MYBBP1A, NAF1, NHP2,
NODAL, NOP10, NOP2, NOP58, NR0B1, NR1I4, NSFL1C, NUP37, ODC1, OTX2, PA2G4, PABPN1, PCBP1, PCBP2, PDPN, PFN1, PGD, PHLDA3, PIM2, PLS3, PMM1, PNO1, PNP, POLR2I, POLR2K,
POU3F1, POU5F1, PPIA, PPP2R1A, PRMT1, PSMB10, PSMB5, PSMC3, PSMC4, PSMD1, PSME1, PSME2, PTGES3, PTMA, QDPR, RAB1A, RBMXL1, RBPMS2, REST, REXO2, RFC5, RNF138, RPL10A, RPL18A, RPL36AL,
RPL39L, RPL7A, RPL8, RPLP0, RPLP1, RPS11, RPS14, RPS26, RPS27L, RPS4XP3, RPS8, RPSA, RRAGC, RRN3, SALL2, SCPEP1, SDC4, SEC61G, SENP3, SET, SGK1, SINHCAF, SIRT1, SLC20A1, SLC25A3,
SLC25A5, SLC27A2, SLC35D3, SLC38A2, SLC39A7, SLC6A15, SLC7A3, SNHG1, SNHG3, SNRPN, SOCS2, SOX2, SPNS1, SPP1, SQLE, SRM, SRRT, SRSF5, ST13, STIP1, STX3, SUB1, TALDO1, TCFL5, TDG,
TDH, TEX10, TFDP1, TFE3, TIMM23, TMA7, TMEM126A, TOMM5, TRH, TRIM28, TSR1, TUBA1B, TUBA4A, TWF2, UBA2, UBE2V1, UQCR11, UTF1, UTP20, UTP4, VPS26A, WDR46, YBX3, ZBTB8A, ZFP42,
ZSCAN10

Experiment: MSGN1 OE MOUSE GSE29848 CREEDSID GENE 1630 DOWN
